Organism: Homo sapiens
Source: CM4AI KOLF21J CRISPRi Gene Perturbation Atlas, Harmonizome

Up-regulated genes (264):
PARP3 PMP2 VCX WNT9B OR2T8 TRIP10 ZPLD1 MUC13 PCDHB11 HCRTR2 KLHL10 SEL1L2 PLA2G2C TSPAN19 GLRA3 C20orf204 PLEKHG7 DNAJB6 CEP104 SERPIND1 CCNB3 WEE2 SPINT3 FAM186A CLEC1A
CEACAM20 HSD3B2 SLC22A11 SCNN1B SNAPC4 APOD PTGS2 CERS3 OTUD5 PRDM16 CALML6 CCDC38 AKAP14 C19orf67 SH3TC2 ISM2 SLC39A4 FCRLB TRPV5 APOOL RAB5B GAK IRX1 TMIE MS4A5
FGR MGAT5B LRCH4 IRF5 GZMA SLC25A30 FCGR2A TDRD15 DOC2A LY96 SNTA1 FAP FCER1G CCDC13 GAGE10 ASAH2 PCDHGA2 NNMT GPBAR1 RASD2 CPEB4 LTB4R2 USF2 RHOA ERVH48-1
DYNAP SCEL KCNK3 ZGLP1 DRC5 MORN5 USH1G DIO3 TNIP1 FNDC9 S100B CYBB EIF4E1B ALB LGALS4 FANCB DGAT2L6 MS4A6E TAS2R9 GRIN1 CCDC12 TEX36 F9 NT5C1B MB
LOC124900192 DNAI2 SSBP3 NUDT17 TOP1 HSPB6 VPREB3 SLC6A17 CMKLR1 CFAP276 STAP1 HPGDS CCR6 RFPL3 IFIT1B SPAG8 GNLY COXFA4L3 TBKBP1 SMIM10 TMEM275 CFAP99 RNF17 MYOZ2 TPST2
GSTCD LCP2 GOLGA6C BRAP GDF6 GRK1 TPBGL LORICRIN CAMP GPR12 SLC52A1 BTBD19 IL18RAP PEAR1 EZHIP SRC GFI1 RETREG1 TEX38 VWA5B2 KCTD9 MT1X PRMT7 GNAT1 PARP15
CIITA TIGIT ZNF805 ANKRD34A POTEI FAM25C TMEM151A VXN SLC24A4 CAPS ALX4 DLX4 ICAM2 VCX3A TMEM219 THSD8 TSKS GATAD1 MGAM2 SELENOV HGD GAD2 PSKH2 SERPINB2 KMT5A
LIPC CETP R3HDML NYX ANKRD2 NIPAL4 OPRL1 LVRN APOBEC3A MYOM3 MT1A DMP1 MYLK2 CHRNA1 ABCC9 PTP4A1 CMTM2 CDKN2C NANOGNB EPHB3 COLEC10 MYO1G PLA2G2A FAM240A CSPG4
ISL2 SFTPB ZC3H12D F2 IRF4 SCN2B CLPS MUC1 FHIT MS4A1 SPATA9 NAA11 PLA1A DOCK6 PTCHD1 OR2A1 ITPKA MANBAL EFCAB12 RBMX2 PSPC1 CEBPD ENTHD1 LAMP5 IL6
CTAGE4 MYH9 CWC25 VANGL1 PABPC1L2B PCDHA3 C3orf80 SERPINB5 PGLS KIF1B AMER2 LRRTM1 GNA12 TDRD6 FCN1 AKR1B15 MTMR11 IL2 RPS5 RASL10A TARM1 MTCL1 SLC35G5 ALOX15B PGM5
LY6H SLC9C2 RTP1 TAS2R46 TMEM175 PGBDF ODAD3 EPAS1 LHX5 HIGD2B EXOC3L4 CCDC197 LGI4 ADAM2

Silenced gene: RNASE8
